# CPC003 PC3 24H-nsc 3852-10.0

Organism: Homo sapiens
Source: Enrichr library LINCS L1000 Chem Pert
Set type: genes differentially expressed after treatment with a drug or compound
Resource: https://clue.io/

Up-regulated or higher (144):
- CDH15 (cadherin 15)
- ALDOB (aldolase, fructose-bisphosphate B)
- TKFC (triokinase and FMN cyclase)
- DLEU2 (deleted in lymphocytic leukemia 2)
- CERS4 (ceramide synthase 4)
- ABRAXAS2 (abraxas 2, BRISC complex subunit)
- SGF29 (SAGA complex associated factor 29)
- CCDC59 (coiled-coil domain containing 59)
- TOMM70 (translocase of outer mitochondrial membrane 70)
- LAP3 (leucine aminopeptidase 3)
- ATP1A1 (ATPase Na+/K+ transporting subunit alpha 1)
- RALGDS (ral guanine nucleotide dissociation stimulator)
- C11orf71 (chromosome 11 open reading frame 71)
- CTBP1 (C-terminal binding protein 1)
- ANKRD12 (ankyrin repeat domain 12)
- APOE (apolipoprotein E)
- CDC40 (cell division cycle 40)
- AP2S1 (adaptor related protein complex 2 subunit sigma 1)
- EDEM3 (ER degradation enhancing alpha-mannosidase like protein 3)
- OGFOD3 (2-oxoglutarate and iron dependent oxygenase domain containing 3)
- DYNC1LI1 (dynein cytoplasmic 1 light intermediate chain 1)
- ST3GAL6 (ST3 beta-galactoside alpha-2,3-sialyltransferase 6)
- DSG2 (desmoglein 2)
- APOO (apolipoprotein O)
- SMC1A (structural maintenance of chromosomes 1A)
- POLD4 (DNA polymerase delta 4, accessory subunit)
- HSPG2 (heparan sulfate proteoglycan 2)
- UBQLN2 (ubiquilin 2)
- CORO1B (coronin 1B)
- BAP1 (BRCA1 associated deubiquitinase 1)
- AASS (aminoadipate-semialdehyde synthase)
- CLDN7 (claudin 7)
- AMZ2 (archaelysin family metallopeptidase 2)
- ASB4 (ankyrin repeat and SOCS box containing 4)
- RAP1GAP (RAP1 GTPase activating protein)
- ARIH2 (ariadne RBR E3 ubiquitin protein ligase 2)
- CYP2R1 (cytochrome P450 family 2 subfamily R member 1)
- PKP3 (plakophilin 3)
- PMPCA (peptidase, mitochondrial processing subunit alpha)
- ANKRA2 (ankyrin repeat family A member 2)
- ANXA11 (annexin A11)
- ATP9B (ATPase phospholipid transporting 9B)
- RABL6 (RAB, member RAS oncogene family like 6)
- ANP32A (acidic nuclear phosphoprotein 32 family member A)
- PNLIPRP2 (pancreatic lipase related protein 2 (gene/pseudogene))
- GMPPA (GDP-mannose pyrophosphorylase A)
- CRCP (CGRP receptor component)
- CFH (complement factor H)
- AMT (aminomethyltransferase)
- DRAM1 (DNA damage regulated autophagy modulator 1)
- ERG (ETS transcription factor ERG)
- ATXN10 (ataxin 10)
- DRD1 (dopamine receptor D1)
- NR2F6 (nuclear receptor subfamily 2 group F member 6)
- UBE2C (ubiquitin conjugating enzyme E2 C)
- CASP1 (caspase 1)
- TUBB6 (tubulin beta 6 class V)
- CALM3 (calmodulin 3)
- CACNA1G (calcium voltage-gated channel subunit alpha1 G)
- BBX (BBX high mobility group box domain containing)
- ERGIC3 (ERGIC and golgi 3)
- CCR3 (C-C motif chemokine receptor 3)
- PUDP (pseudouridine 5'-phosphatase)
- HLTF (helicase like transcription factor)
- EP300 (EP300 lysine acetyltransferase)
- GULP1 (GULP PTB domain containing engulfment adaptor 1)
- HEBP1 (heme binding protein 1)
- ABHD2 (abhydrolase domain containing 2, acylglycerol lipase)
- ATG13 (autophagy related 13)
- KIF18B (kinesin family member 18B)
- PRCP (prolylcarboxypeptidase)
- JPT2 (Jupiter microtubule associated homolog 2)
- DNAI2 (dynein axonemal intermediate chain 2)
- AHNAK (AHNAK nucleoprotein)
- LYRM1 (LYR motif containing 1)
- ATP5F1D (ATP synthase F1 subunit delta)
- F13B (coagulation factor XIII B chain)
- ANKRD10 (ankyrin repeat domain 10)
- HNF4G (hepatocyte nuclear factor 4 gamma)
- CASP10 (caspase 10)
- CNPPD1 (cyclin Pas1/PHO80 domain containing 1)
- RNGTT (RNA guanylyltransferase and 5'-phosphatase)
- COX16 (cytochrome c oxidase assembly factor COX16)
- CACNA1D (calcium voltage-gated channel subunit alpha1 D)
- CD81 (CD81 molecule)
- HDGFL3 (HDGF like 3)
- C11ORF48
- LOXL1 (lysyl oxidase like 1)
- CLN3 (CLN3 lysosomal/endosomal transmembrane protein, battenin)
- C6orf62 (chromosome 6 open reading frame 62)
- ACAP1 (ArfGAP with coiled-coil, ankyrin repeat and PH domains 1)
- CDHR1 (cadherin related family member 1)
- ATP6V1E1 (ATPase H+ transporting V1 subunit E1)
- PTK2B (protein tyrosine kinase 2 beta)
- SYNGR3 (synaptogyrin 3)
- TMEM258 (transmembrane protein 258)
- RARB (retinoic acid receptor beta)
- ESR1 (estrogen receptor 1)
- EPOR (erythropoietin receptor)
- CCDC25 (coiled-coil domain containing 25)
- CEACAM1 (CEA cell adhesion molecule 1)
- MAIP1 (matrix AAA peptidase interacting protein 1)
- ERLIN1 (ER lipid raft associated 1)
- GAPDH (glyceraldehyde-3-phosphate dehydrogenase)
- ADH5 (alcohol dehydrogenase 5 (class III), chi polypeptide)
- CLCN7 (Cl-/H+ antiporter 7)
- CHD1L (chromodomain helicase DNA binding protein 1 like)
- FUS (FUS DNA/RNA binding protein)
- RNH1 (ribonuclease/angiogenin inhibitor 1)
- CD6 (CD6 molecule)
- FUT1 (fucosyltransferase 1 (H blood group))
- POU5F1P4 (POU class 5 homeobox 1 pseudogene 4)
- AMDHD2 (amidohydrolase domain containing 2)
- ITGB3 (integrin subunit beta 3)
- CPT1A (carnitine palmitoyltransferase 1A)
- BRCA2 (BRCA2 DNA repair associated)
- GPR107 (G protein-coupled receptor 107)
- AP1S1 (adaptor related protein complex 1 subunit sigma 1)
- DPM2 (dolichyl-phosphate mannosyltransferase subunit 2, regulatory)
- SLC35F6 (solute carrier family 35 member F6)
- MPIG6B (megakaryocyte and platelet inhibitory receptor G6b)
- P4HTM (prolyl 4-hydroxylase, transmembrane)
- MAGEB2 (MAGE family member B2)
- EPS8 (EGFR pathway substrate 8, signaling adaptor)
- DERA (deoxyribose-phosphate aldolase)
- ADCYAP1 (adenylate cyclase activating polypeptide 1)
- PTPRF (protein tyrosine phosphatase receptor type F)
- SPACA9 (sperm acrosome associated 9)
- FAM234B (family with sequence similarity 234 member B)
- VWA7 (von Willebrand factor A domain containing 7)
- CASQ1 (calsequestrin 1)
- CCL25 (C-C motif chemokine ligand 25)
- APEH (acylaminoacyl-peptide hydrolase)
- LONP2 (lon peptidase 2, peroxisomal)
- ANXA4 (annexin A4)
- BNC2 (basonuclin zinc finger protein 2)
- NUSAP1 (nucleolar and spindle associated protein 1)
- FAM53C (family with sequence similarity 53 member C)
- CACNA1B (calcium voltage-gated channel subunit alpha1 B)
- DEPDC1 (DEP domain containing 1)
- HLF (HLF transcription factor, PAR bZIP family member)
- CCND3 (cyclin D3)
- DAP (death associated protein)
- GOLGA1 (golgin A1)

Down-regulated or lower (93):
- ABHD6 (abhydrolase domain containing 6, acylglycerol lipase)
- PSMG1 (proteasome assembly chaperone 1)
- TRIM2 (tripartite motif containing 2)
- FOXG1 (forkhead box G1)
- CDC14B (cell division cycle 14B)
- IHH (Indian hedgehog signaling molecule)
- CNOT7 (CCR4-NOT transcription complex subunit 7)
- BCAR3 (BCAR3 adaptor protein, NSP family member)
- ANK1 (ankyrin 1)
- UCP3 (uncoupling protein 3)
- CALM1 (calmodulin 1)
- KYAT3 (kynurenine aminotransferase 3)
- KIF14 (kinesin family member 14)
- ANXA2P3 (annexin A2 pseudogene 3)
- CD164 (CD164 molecule)
- TRAPPC6A (trafficking protein particle complex subunit 6A)
- COX7A2 (cytochrome c oxidase subunit 7A2)
- HCN2 (hyperpolarization activated cyclic nucleotide gated potassium and sodium channel 2)
- H2BC8 (H2B clustered histone 8)
- ALG12 (ALG12 alpha-1,6-mannosyltransferase)
- ZSCAN18 (zinc finger and SCAN domain containing 18)
- ZNHIT3 (zinc finger HIT-type containing 3)
- FBXO11 (F-box protein 11)
- MPP3 (MAGUK p55 scaffold protein 3)
- VAMP1 (vesicle associated membrane protein 1)
- CDX1 (caudal type homeobox 1)
- GZMK (granzyme K)
- DLEC1 (DLEC1 cilia and flagella associated protein)
- BAG3 (BAG cochaperone 3)
- C2 (complement C2)
- ANGEL2 (angel homolog 2)
- ZSCAN2 (zinc finger and SCAN domain containing 2)
- COL4A3 (collagen type IV alpha 3 chain)
- PRPF18 (pre-mRNA processing factor 18)
- COX7B (cytochrome c oxidase subunit 7B)
- BTN3A1 (butyrophilin subfamily 3 member A1)
- PPP1CA (protein phosphatase 1 catalytic subunit alpha)
- CLU (clusterin)
- DUSP10 (dual specificity phosphatase 10)
- AMH (anti-Mullerian hormone)
- MOG (myelin oligodendrocyte glycoprotein)
- CTSE (cathepsin E)
- ENSA (endosulfine alpha)
- GPR161 (G protein-coupled receptor 161)
- EFNA4 (ephrin A4)
- ABHD5 (abhydrolase domain containing 5, lysophosphatidic acid acyltransferase)
- SLC5A6 (solute carrier family 5 member 6)
- MIA2 (MIA SH3 domain ER export factor 2)
- GPD2 (glycerol-3-phosphate dehydrogenase 2)
- CD63 (CD63 molecule)
- GFPT1 (glutamine--fructose-6-phosphate transaminase 1)
- GRIN1 (glutamate ionotropic receptor NMDA type subunit 1)
- ALAD (aminolevulinate dehydratase)
- HNRNPH3 (heterogeneous nuclear ribonucleoprotein H3)
- NRAS (NRAS proto-oncogene, GTPase)
- CDC16 (cell division cycle 16)
- IGFALS (insulin like growth factor binding protein acid labile subunit)
- ZWILCH (zwilch kinetochore protein)
- CEP68 (centrosomal protein 68)
- DPF2 (double PHD fingers 2)
- ACSBG1 (acyl-CoA synthetase bubblegum family member 1)
- CTAG2 (cancer/testis antigen 2)
- NR1H2 (nuclear receptor subfamily 1 group H member 2)
- ZNF787 (zinc finger protein 787)
- CCDC30 (coiled-coil domain containing 30)
- CDKL3 (cyclin dependent kinase like 3)
- DVL2 (dishevelled segment polarity protein 2)
- ATF1 (activating transcription factor 1)
- DUSP3 (dual specificity phosphatase 3)
- RPS6KA1 (ribosomal protein S6 kinase A1)
- CROCCP3 (CROCC pseudogene 3)
- RETREG2 (reticulophagy regulator family member 2)
- FCER2 (Fc epsilon receptor II)
- AURKA (aurora kinase A)
- NMT1 (N-myristoyltransferase 1)
- ATP5MG (ATP synthase membrane subunit g)
- CD68 (CD68 molecule)
- IDH1 (isocitrate dehydrogenase (NADP(+)) 1)
- CACNB1 (calcium voltage-gated channel auxiliary subunit beta 1)
- GRM4 (glutamate metabotropic receptor 4)
- NUP133 (nucleoporin 133)
- CD80 (CD80 molecule)
- DAXX (death domain associated protein)
- ATP2A3 (ATPase sarcoplasmic/endoplasmic reticulum Ca2+ transporting 3)
- CAPN9 (calpain 9)
- SKP1 (S-phase kinase associated protein 1)
- C2CD2 (C2 calcium dependent domain containing 2)
- PPIA (peptidylprolyl isomerase A)
- FYN (FYN proto-oncogene, Src family tyrosine kinase)
- IKBKB (inhibitor of nuclear factor kappa B kinase subunit beta)
- SPAG7 (sperm associated antigen 7)
- EVX1 (even-skipped homeobox 1)
- ELF4 (E74 like ETS transcription factor 4)
